Set: LJP006 BT20 24H-BMS-387032-0.12
Species: Homo sapiens
Database: Enrichr library LINCS L1000 Chem Pert
Set type: genes differentially expressed after treatment with a drug or compound
Resource: https://clue.io/

Up-regulated or higher (92):
- ASNS (asparagine synthetase (glutamine-hydrolyzing))
- PHLDA2 (pleckstrin homology like domain family A member 2)
- FGFR2 (fibroblast growth factor receptor 2)
- CBR3 (carbonyl reductase 3)
- DYRK3 (dual specificity tyrosine phosphorylation regulated kinase 3)
- PRKACB (protein kinase cAMP-activated catalytic subunit beta)
- AKR1C2 (aldo-keto reductase family 1 member C2)
- GJA1 (gap junction protein alpha 1)
- AKR1C1 (aldo-keto reductase family 1 member C1)
- EVI2B (ecotropic viral integration site 2B)
- KRT6A (keratin 6A)
- HMOX1 (heme oxygenase 1)
- KLF10 (KLF transcription factor 10)
- HSPB8 (heat shock protein family B (small) member 8)
- NDP (norrin cystine knot growth factor NDP)
- ABCG2 (ATP binding cassette subfamily G member 2 (JR blood group))
- RPL38 (ribosomal protein L38)
- SOX9 (SRY-box transcription factor 9)
- NTRK2 (neurotrophic receptor tyrosine kinase 2)
- KCNE4 (potassium voltage-gated channel subfamily E regulatory subunit 4)
- AKR1B10 (aldo-keto reductase family 1 member B10)
- EIF1AY (eukaryotic translation initiation factor 1A Y-linked)
- PPIF (peptidylprolyl isomerase F)
- DDX3Y (DEAD-box helicase 3 Y-linked)
- SNRPE (small nuclear ribonucleoprotein polypeptide E)
- FOLR1 (folate receptor alpha)
- PRNP (prion protein (Kanno blood group))
- CHI3L1 (chitinase 3 like 1)
- EEF1D (eukaryotic translation elongation factor 1 delta)
- AK4 (adenylate kinase 4)
- ARPP19 (cAMP regulated phosphoprotein 19)
- SERPINE2 (serpin family E member 2)
- PTHLH (parathyroid hormone like hormone)
- LYZ (lysozyme)
- CHST15 (carbohydrate sulfotransferase 15)
- RPL27A (ribosomal protein L27a)
- RSL1D1 (ribosomal L1 domain containing 1)
- ALDH3A1 (aldehyde dehydrogenase 3 family member A1)
- BAG3 (BAG cochaperone 3)
- LCP1 (lymphocyte cytosolic protein 1)
- EMC3 (ER membrane protein complex subunit 3)
- MCTP1 (multiple C2 and transmembrane domain containing 1)
- ATP6V0E2 (ATPase H+ transporting V0 subunit e2)
- ANKRD10 (ankyrin repeat domain 10)
- SELENOP (selenoprotein P)
- STX3 (syntaxin 3)
- SPARCL1 (SPARC like 1)
- AKR1C3 (aldo-keto reductase family 1 member C3)
- SFN (stratifin)
- CPB1 (carboxypeptidase B1)
- GCLM (glutamate-cysteine ligase modifier subunit)
- EPHX1 (epoxide hydrolase 1)
- KRT6B (keratin 6B)
- TXN (thioredoxin)
- PTPRN2 (protein tyrosine phosphatase receptor type N2)
- PRR7 (proline rich 7, synaptic)
- HSPA6 (heat shock protein family A (Hsp70) member 6)
- TSPAN7 (tetraspanin 7)
- KDM5D (lysine demethylase 5D)
- CPE (carboxypeptidase E)
- BEX1 (brain expressed X-linked 1)
- EML3 (EMAP like 3)
- ACKR3 (atypical chemokine receptor 3)
- GCLC (glutamate-cysteine ligase catalytic subunit)
- RPLP2 (ribosomal protein lateral stalk subunit P2)
- RPL37A (ribosomal protein L37a)
- C1R (complement C1r)
- COL6A2 (collagen type VI alpha 2 chain)
- CHEK1 (checkpoint kinase 1)
- RNASE1 (ribonuclease A family member 1, pancreatic)
- SLC7A11 (solute carrier family 7 member 11)
- SLC1A3 (solute carrier family 1 member 3)
- ABHD4 (abhydrolase domain containing 4, N-acyl phospholipase B)
- FGFR3 (fibroblast growth factor receptor 3)
- GSAP (gamma-secretase activating protein)
- AQP1 (aquaporin 1 (Colton blood group))
- PENK (proenkephalin)
- RPS4Y1 (ribosomal protein S4 Y-linked 1)
- TSC22D1 (TSC22 domain family member 1)
- TRIB3 (tribbles pseudokinase 3)
- RPS11 (ribosomal protein S11)
- DNTTIP2 (deoxynucleotidyltransferase terminal interacting protein 2)
- CDCA4 (cell division cycle associated 4)
- STC2 (stanniocalcin 2)
- VCAM1 (vascular cell adhesion molecule 1)
- PI3 (peptidase inhibitor 3)
- SLC6A8 (solute carrier family 6 member 8)
- CST3 (cystatin C)
- FOSL1 (FOS like 1, AP-1 transcription factor subunit)
- OLFM1 (olfactomedin 1)
- TRAF3IP3 (TRAF3 interacting protein 3)
- PMM2 (phosphomannomutase 2)

Down-regulated or lower (84):
- COL4A5 (collagen type IV alpha 5 chain)
- IGFBP5 (insulin like growth factor binding protein 5)
- PTMA (prothymosin alpha)
- ASPN (asporin)
- HDAC6 (histone deacetylase 6)
- MAGEA3 (MAGE family member A3)
- COMMD3 (COMM domain containing 3)
- ZIC1 (Zic family zinc finger 1)
- PLN (phospholamban)
- FLRT3 (fibronectin leucine rich transmembrane protein 3)
- CDC20 (cell division cycle 20)
- HMG20B (high mobility group 20B)
- SVIL (supervillin)
- CAMK2N1 (calcium/calmodulin dependent protein kinase II inhibitor 1)
- AMIGO2 (adhesion molecule with Ig like domain 2)
- TP53I3 (tumor protein p53 inducible protein 3)
- COL5A2 (collagen type V alpha 2 chain)
- TGFBR2 (transforming growth factor beta receptor 2)
- ALCAM (activated leukocyte cell adhesion molecule)
- SFRP1 (secreted frizzled related protein 1)
- BTG2 (BTG anti-proliferation factor 2)
- PGM1 (phosphoglucomutase 1)
- TIPARP (TCDD inducible poly(ADP-ribose) polymerase)
- TOX3 (TOX high mobility group box family member 3)
- DAAM1 (dishevelled associated activator of morphogenesis 1)
- PHYH (phytanoyl-CoA 2-hydroxylase)
- NVL (nuclear VCP like)
- FNDC3B (fibronectin type III domain containing 3B)
- IGHD (immunoglobulin heavy constant delta)
- CPD (carboxypeptidase D)
- WDR13 (WD repeat domain 13)
- PLAAT3 (phospholipase A and acyltransferase 3)
- AMFR (autocrine motility factor receptor)
- CD24 (CD24 molecule)
- HEG1 (heart development protein with EGF like domains 1)
- IGHM (immunoglobulin heavy constant mu)
- TMEM50A (transmembrane protein 50A)
- UBE2J1 (ubiquitin conjugating enzyme E2 J1)
- OSBPL8 (oxysterol binding protein like 8)
- TUBB6 (tubulin beta 6 class V)
- PDCD4 (programmed cell death 4)
- NRIP1 (nuclear receptor interacting protein 1)
- VCAN (versican)
- LUM (lumican)
- TRIM2 (tripartite motif containing 2)
- TPM2 (tropomyosin 2)
- MXRA5 (matrix remodeling associated 5)
- CCNG2 (cyclin G2)
- NEBL (nebulette)
- KIF20A (kinesin family member 20A)
- PDS5A (PDS5 cohesin associated factor A)
- TPM4 (tropomyosin 4)
- ENO3 (enolase 3)
- GPRC5A (G protein-coupled receptor class C group 5 member A)
- BCHE (butyrylcholinesterase)
- TPM1 (tropomyosin 1)
- CSRP1 (cysteine and glycine rich protein 1)
- ABCG1 (ATP binding cassette subfamily G member 1)
- MAGEA6 (MAGE family member A6)
- TFAP2B (transcription factor AP-2 beta)
- TCIM (transcriptional and immune response regulator)
- SYT17 (synaptotagmin 17)
- MAGEA12 (MAGE family member A12)
- XIST (X inactive specific transcript)
- LPGAT1 (lysophosphatidylglycerol acyltransferase 1)
- HSPB1 (heat shock protein family B (small) member 1)
- CALR (calreticulin)
- LGALS1 (galectin 1)
- ADAM10 (ADAM metallopeptidase domain 10)
- UBA1 (ubiquitin like modifier activating enzyme 1)
- TAX1BP3 (Tax1 binding protein 3)
- INTS3 (integrator complex subunit 3)
- SPOCK1 (SPARC (osteonectin), cwcv and kazal like domains proteoglycan 1)
- COL10A1 (collagen type X alpha 1 chain)
- IGSF3 (immunoglobulin superfamily member 3)
- OAS1 (2'-5'-oligoadenylate synthetase 1)
- GAS1 (growth arrest specific 1)
- MKNK2 (MAPK interacting serine/threonine kinase 2)
- HOXC10 (homeobox C10)
- SMC4 (structural maintenance of chromosomes 4)
- DDAH2 (DDAH family member 2, ADMA-independent)
- PGLS (6-phosphogluconolactonase)
- PLAAT4 (phospholipase A and acyltransferase 4)
- AEBP1 (AE binding protein 1)
